Organism: Homo sapiens
Source: CM4AI KOLF21J CRISPRi Gene Perturbation Atlas, Harmonizome

Up-regulated genes (199):
ABCB1 ACO2 ACY3 ADAMTSL5 AKR1B15 ALKBH1 AMHR2 ANGPTL6 ASB4 ASCL1 ASTL ATP13A5 ATP1A4 BHLHA15 BSDC1 C2orf78 C3AR1 CACNA1S CALHM5 CCT4 CD1D CD48 CDKN2B CELA1 CEP131
CFI CHN2 CHRNA2 CHST5 CHTF8 CLEC6A CLIC6 CNTN6 CPA3 CREB3L3 CSNK2A2IP CST7 CXCR4 CXorf58 CXorf65 CYLC2 CYP2E1 DHX16 DIO3 DKK1 DLK2 DRD1 DRD4 DUOX2 DUOXA1
DYNLRB2 ECM1 ENTPD8 ERAP2 ETV3L EXTL1 EXTL3 EZHIP FAM221B FAM240A FBXL14 FBXO39 FOLR1 FOXC1 FOXD1 FOXP2 FRG2C FRMPD1 GABRA6 GBP4 GCSAML GJB5 GLDN GORASP2 GRM6
GSTT4 GVQW3 H2AC1 H2BW1 H3-5 H3-7 HBA2 HNRNPA1L2 HSF2BP HSPA1A IL18R1 IL5RA IL6 INSRR ITK JADE2 KAZALD1 KCNN4 KDM6B KLK12 KRT24 KRTAP13-4 KRTAP7-1 LAMB3 LIPC
LIPK MLN MMP12 MOBP MRLN MRPL55 MS4A14 MS4A6A MYO3B NAA11 NEUROD2 NFKB1 NIBAN2 NLRP8 OAS1 OR52N5 OR8D4 OTP P2RX3 PAX4 PCDHGA2 PCDHGB4 PDC PDE10A PEAK3
PEMT PLVAP PMIS2 POTEE PPP1R42 PPP5C PRDM13 PRDM6 PRND PTGIS PTH2 RAB6D RAD51B RASA4 RASGRP3 REG1A RGS9BP RNF113B RPA1 SEPTIN2 SFRP4 SH3TC1 SHOX2 SIRPG SKOR2
SLA2 SLC1A2 SLC25A30 SLC26A9 SLC39A11 SLC5A1 SLC5A7 SLC7A9 SLCO1C1 SMARCA2 SOX18 SPACA3 SPATA25 SPDYE2B SPDYE6 SPINK4 STMN2 STMND1 STPG3 SULT1C3 SUN3 SYN1 SYNJ2BP SYTL4 TACR2
TBC1D28 TESPA1 TEX13D TGM6 TGM7 THPO TMEM45B TMPRSS7 TNFRSF13B TNFRSF19 TNIP1 TOPAZ1 TP53 TPSAB1 TRIML2 TRPM8 TRPV5 TUBB6 WNT8A WNT9B ZAN ZIC1 ZMIZ1 ZNF843

Silenced gene: WDR45B
